# Azithromycin (hydrate)_NCI-H596

Organism: Homo sapiens
Source: Harmonizome dataset Tahoe Therapeutics Tahoe 100M Perturbation Atlas
Set type: drug perturbation
Association: gene-drug perturbation associations by differential expression of gene following drug perturbation
Measurement: gene expression by RNA-seq

Azithromycin (hydrate) perturbation in NCI-H596 cell line (Tahoe Therapeutics)

Increased expression (100):
EXT1, FN1, HMGA2, PLCB1, STC1, PLEKHA5, AKAP12, ROBO1, LPP, EHBP1, ZNF638, MYO1E, CTNNA1, ZC3HAV1, ESYT2, FBXL17, MKLN1, MGAT5, ADAMTS6, TMSB10, ASPH, ACTG1, KCNMA1, KMT2E, RASSF8,
RPS6, CUX1, NUMB, DCBLD2, SLC38A2, CD44, RPS12, RASAL2, ITGB1, RPL12, ZSWIM6, FOXO1, NPAS2, YBX3, BRWD1, SND1, NDRG1, PCBP3, RAD51B, JARID2, RPL26, DLG1, SERPINE1, ANKRD11, RABGEF1,
PM20D1, KDELR2, TOP1, WAC, TAS2R14, PDLIM5, PBX3, LRRFIP1, CCND1, ITCH, MT2A, PRELID2, JMJD1C, FNDC3B, SKAP2, RERE, ROCK2, DOCK5, TFPI, GPC6, VIM, INHBA, FNDC3A, CDC42BPA, MAP1B,
PRKN, VMP1, NEDD4L, TM4SF1, THOC2, SQSTM1, SLMAP, RPL23, NPC1, SYNE2, AKAP9, MED13, USP9X, RUNX1, ENO1, SPTBN1, GMDS, EFNA5, PSD3, MYCBP2, MACF1, ZBTB20, RABGAP1L, GOLGA4, NFAT5

Decreased expression (100):
- IGF2 (insulin like growth factor 2)
- ERO1A (endoplasmic reticulum oxidoreductase 1 alpha)
- GBE1 (1,4-alpha-glucan branching enzyme 1)
- ELL2 (elongation factor for RNA polymerase II 2)
- HSP90B1 (heat shock protein 90 beta family member 1)
- CD55 (CD55 molecule (Cromer blood group))
- GNPDA1 (glucosamine-6-phosphate deaminase 1)
- LAMA4 (laminin subunit alpha 4)
- PTMA (prothymosin alpha)
- HSPA5 (heat shock protein family A (Hsp70) member 5)
- PRKCA (protein kinase C alpha)
- EGFR (epidermal growth factor receptor)
- HSP90AB1 (heat shock protein 90 alpha family class B member 1)
- ARID2 (AT-rich interaction domain 2)
- NKD1 (NKD inhibitor of Wnt signaling pathway 1)
- AGAP1 (ArfGAP with GTPase domain, ankyrin repeat and PH domain 1)
- SLTM (SAFB like transcription modulator)
- RSF1 (remodeling and spacing factor 1)
- PDE10A (phosphodiesterase 10A)
- PIBF1 (progesterone immunomodulatory binding factor 1)
- HNRNPA2B1 (heterogeneous nuclear ribonucleoprotein A2/B1)
- TPT1 (tumor protein, translationally-controlled 1)
- PRRC2C (proline rich coiled-coil 2C)
- RAB10 (RAB10, member RAS oncogene family)
- DSCAM (DS cell adhesion molecule)
- SMC5 (structural maintenance of chromosomes 5)
- KMT2C (lysine methyltransferase 2C)
- MBD5 (methyl-CpG binding domain protein 5)
- ASH1L (ASH1 like histone lysine methyltransferase)
- ANXA2 (annexin A2)
- EIF1 (eukaryotic translation initiation factor 1)
- FNIP1 (folliculin interacting protein 1)
- ROBO2 (roundabout guidance receptor 2)
- ARIH1 (ariadne RBR E3 ubiquitin protein ligase 1)
- CXCL8 (C-X-C motif chemokine ligand 8)
- ANKRD12 (ankyrin repeat domain 12)
- FAM13A (family with sequence similarity 13 member A)
- PDE4D (phosphodiesterase 4D)
- PABPC1 (poly(A) binding protein cytoplasmic 1)
- AKAP13 (A-kinase anchoring protein 13)
- SYT1 (synaptotagmin 1)
- SPAG9 (sperm associated antigen 9)
- GOLGB1 (golgin B1)
- ERRFI1 (ERBB receptor feedback inhibitor 1)
- SEMA3A (semaphorin 3A)
- SEC31A (SEC31 homolog A, COPII component)
- PKM (pyruvate kinase M1/2)
- NFIA (nuclear factor I A)
- CTBP2 (C-terminal binding protein 2)
- PITPNC1 (phosphatidylinositol transfer protein cytoplasmic 1)
- RAB1A (RAB1A, member RAS oncogene family)
- HNRNPC (heterogeneous nuclear ribonucleoprotein C)
- KDM4C (lysine demethylase 4C)
- USP34 (ubiquitin specific peptidase 34)
- ATXN1 (ataxin 1)
- NAV2 (neuron navigator 2)
- CMIP (c-Maf inducing protein)
- GAPDH (glyceraldehyde-3-phosphate dehydrogenase)
- HUWE1 (HECT, UBA and WWE domain containing E3 ubiquitin protein ligase 1)
- SBF2 (SET binding factor 2)
- PGK1 (phosphoglycerate kinase 1)
- PTPRM (protein tyrosine phosphatase receptor type M)
- UBE2D3 (ubiquitin conjugating enzyme E2 D3)
- NALF1 (NALCN channel auxiliary factor 1)
- PIK3C2A (phosphatidylinositol-4-phosphate 3-kinase catalytic subunit type 2 alpha)
- RBPJ (recombination signal binding protein for immunoglobulin kappa J region)
- NAMPT (nicotinamide phosphoribosyltransferase)
- NIPBL (NIPBL cohesin loading factor)
- TBC1D22A (TBC1 domain family member 22A)
- LRBA (LPS responsive beige-like anchor protein)
- EZR (ezrin)
- HSP90AA1 (heat shock protein 90 alpha family class A member 1)
- PTPN12 (protein tyrosine phosphatase non-receptor type 12)
- HDLBP (high density lipoprotein binding protein)
- CARD16 (caspase recruitment domain family member 16)
- KTN1 (kinectin 1)
- MMAB (metabolism of cobalamin associated B)
- CANX (calnexin)
- RPL19 (ribosomal protein L19)
- TENM3 (teneurin transmembrane protein 3)
- NT5C2 (5'-nucleotidase, cytosolic II)
- MAML2 (mastermind like transcriptional coactivator 2)
- SH3KBP1 (SH3 domain containing kinase binding protein 1)
- RPLP1 (ribosomal protein lateral stalk subunit P1)
- FMNL2 (formin like 2)
- KYNU (kynureninase)
- SETD5 (SET domain containing 5)
- ERC2 (ELKS/RAB6-interacting/CAST family member 2)
- EGR1 (early growth response 1)
- SMYD3 (SET and MYND domain containing 3)
- VCL (vinculin)
- PLOD2 (procollagen-lysine,2-oxoglutarate 5-dioxygenase 2)
- RORA (RAR related orphan receptor A)
- ARID4B (AT-rich interaction domain 4B)
- INTS6 (integrator complex subunit 6)
- PTK2 (protein tyrosine kinase 2)
- IMMP2L (inner mitochondrial membrane peptidase subunit 2)
- P4HA1 (prolyl 4-hydroxylase subunit alpha 1)
- MCL1 (MCL1 apoptosis regulator, BCL2 family member)
- RICTOR (RPTOR independent companion of MTOR complex 2)
